precursor B lymphoblastic lymphoma/leukemia DOID-7061 human GSE29639 sample 803
Homo sapiens, Enrichr library Disease Perturbations from GEO

Study: GSE29639
Set type: genes differentially expressed in disease samples or models against controls
Resource: http://www.ncbi.nlm.nih.gov/geo/

Up-regulated or higher (416):
PFN2, MAD1L1, CHI3L2, RNF208, MICAL1, MTHFD2, SLC3A2, GPR65, CORO1B, CEBPG, LY96, IKZF2, NINJ1, CXCL8, BATF3, EIF1, TNF, LOC100505971, IFI30, ZC3H6, FYN, FERMT3, RAB39B, IRAG1, LOC284561,
CORO1A, GOT1, NOD2, GABPB2, PLEK, ADCY7, SESN2, TNFSF9, SMIM15, ASCC1, ST6GALNAC3, LOC284336, ANXA2P2, TRAC, FAM110A, FCRLA, H2AC11, OPTN, POU2F2, DDIT4L, CXXC5, RBCK1, PBK, TFEB, FOXO6,
MEF2B, RAP1GAP2, CA11, LOC100127974, LYPD1, SLC43A2, SAMD13, NICN1, NCF1C, H2AJ, SPIB, IGLC1, TLR3, LINC00526, IFI6, GADD45B, IRF7, MAP4K2, FAM43A, FKBP5, WASIR1, NPY, MOB3A, PIGM, ALOX5AP,
GSTZ1, TRIB3, TNFSF12-TNFSF13, GDAP1, NRGN, MFAP4, LACTB2, RFLNB, TUBA4A, CPPED1, IER3, TRAM2-AS1, LILRB1, MT1HL1, TPM1, OSTF1, CHST12, VAT1L, ELOVL6, CCDC144BP, RTN2, ZMAT3, LGALS1, RMND5B, NTRK1,
BBC3, CD40, SIGLEC15, EIF4EBP1, AMDHD1, GSTM4, LOC81691, JAZF1, HLX, FLT3LG, TMEM116, ELF4, TNFRSF10B, KCNS3, LEAP2, PLEKHA2, PCK2, ZNF703, CDC42EP3, ARHGEF10, TP53I3, GPR18, NRARP, SERPINI1, DCAF12,
DDX60, CCDC81, TTC16, RBM38, TGFBR3, TMEM8B, DCUN1D4, OCA2, C5, TIPE2, AMY1A, SMIM14, NFKBID, CBX4, SYTL1, LOC100507564, ADA2, LOC285628, CD37, TRIP10, BCL3, PTPRCAP, INAFM1, ITM2C, SPNS3,
COTL1, GBA1LP, BACC1, SNAP91, PINLYP, ERFE, TMED7-TICAM2, S100A4, H2BC8, DGKD, IRF2BPL, CDKN1C, PLD3, GNGT2, DDB2, TAFA1, ANGPTL2, TGFB1, ASNS, FAM78A, CCL3, ARHGAP18, MIR155HG, SLC26A11, KCNJ2,
PHGDH, TMEM115, H1-0, ATF3, IGLV2-23, RASSF2, HBEGF, SMAD7, RGMB, IFITM1, LILRB2, ANXA2, KASH5, ZNF311, LILRA2, TMEM273, SIDT2, LCN6, CYRIA, NT5DC1, LOC100506979, C17orf58, CYP2R1, PTPRC, H2BC9,
MN1, PALD1, CAP2, LOC646014, KDM6B, IER2, HVCN1, CERS4, ASS1, DENND3, GPS2, WT1, SYT1, RALB, MARS1, CD70, RAB24, RBM26-AS1, LINC00158, DCAF4L1, PDGFRB, RIMBP3C, H2AC6, MKNK2, LOC374443,
SLC7A5, SOHLH2, RWDD2B, MS4A7, CCM2L, NLRC3, C1orf74, ADM, DDIT3, EMP3, LINC00662, CLIC1, TSPYL2, SOX7, THG1L, BCHE, TBC1D10C, HCST, SLX4IP, RASAL3, OR4D2, ICAM1, EXOSC4, LOC100508226, UMODL1,
AARS1, PYROXD1, SH2B3, CD72, NR3C1, SLC7A3, IL2RG, LST1, PIM1, CAST, SWAP70, COQ6, PPP1R16B, IL21R, RAC2, TRAJ17, TCIM, RELB, CLIP2, CCL5, MS4A1, INHBE, CDKN1A, GAS7, CYB561D1,
GALNT3, DENND2D, NR1H3, DDIT4, GHET1, RIMS3, PSD4, CCDC69, TIMP1, GPR146, SLC1A4, MEIG1, CCPG1, RBM11, POC1A, KIF21B, MX2, IGLV2-11, SGSH, JUNB, DLL1, MT2A, ZBTB48, JDP2, HSPC088,
FCGRT, N4BP3, TOLLIP-DT, CD83, SGK1, SPP1, CD79A, TNFRSF14, PPP1R15A, ARRDC3, GPCPD1, VPREB3, CYAT1, RGS16, KLF6, MAP3K8, CEBPB, AMZ2P1, APOLD1, DNAL4, ZSWIM2, IL15, LYN, IER5, IPO13,
LAT2, PCDH18, S100A13, PURPL, PTPN6, AP1S1, MYOM2, DZIP3, PLK2, PIERCE2, PKIG, NCF1, KCNJ5-AS1, SHMT2, CHAC1, AGA, ID2B, RPS6KA1, TDRD7, PSAT1, LOC100505500, KREMEN2, BIRC3, NFKBIZ, BTG2,
CSK, OR2A9P, CYTIP, IK, IGL, GUCY1B1, RGS19, PDGFA, HMHB1, LINC01088, CYSLTR1, TLR10, COXFA4L2, SLC26A6, LOC100288798, LOC100289465, LOC100133315, PCK1, LPAR4, RPS6, ZDHHC23, CACNA1A, HCK, IRF8, ITGA4,
LIMD2, WARS1, PLP2, INO80C, IGSF10, GRN, IRX5, GPR160, ANTKMT, GCHFR, VOPP1, ETFB, PIK3C2B, SPAG1, RBM24, LOC100507153, BAMBI, NIBAN3, ID2, CDKN2D, ATP6V1G2, LOC100507009, PROCR, LNP1, ATP13A2,
LOC100288675, CALHM2, KBTBD11, ABHD14B, H2BC4, HERPUD1, ITGB2, SYTL2, PAN2, SMC6, LOC100507049, SUCLG2, IRX3, LAMP2, GABRA3, SLC7A11

Down-regulated or lower (184):
ABCG1, ABCG2, ABHD15, ABHD17B, ABLIM1, AKR1C3, ANKRD13B, ANO1, APPL2, ARMCX1, ATRNL1, BBS12, BEST3, BGLAP, BIRC7, BMP2, BNIP3, BTBD3, CALN1, CASTOR3P, CCDC121, CCDC142, CD58, CELF6, CEP20,
CHKA, CKM, CMAHP, CMPK2, CMTM2, COLEC12, CTSL, CYB5D1, DAGLB, DBNDD1, DCHS1, DGKA, DNAJC25, ECI2, EGLN1, FAM89A, FCMR, FGF13, FHIT, FUT4, GCSAM, GIMAP4, GNAI1, GOLGA6L10, GREB1,
GTPBP6, HAP1, HBS1L, HLA-DQA1, HPGD, HS3ST4, IGFBP7, INSIG1, JAKMIP1, KDM5B, KHDRBS3, KIT, KLC3, KLHL13, LCT, LIFR-AS1, LIG4, LINC01013, LNPK, LOC100129852, LOC100130051, LOC100130476, LOC100132147, LOC100288685, LOC100506083,
LOC100506828, LOC100506992, LOC100507185, LOC100509694, LOC100510542, LOC102724612, LOC152225, LOC284865, LOC285766, LOC441179, LOC642426, LOC642776, LOC729088, LPCAT1, LPCAT3, LRP5L, LRRC3B, LRRC70, MARS2, MATCAP2, MBOAT1, MCF2L2, MCU, MDM2, METTL2B,
MEX3A, MNDA, MRPS18A, MRPS28, MYL5, MYO18B, NCKAP5, NEURL1B, NKAIN4, NOCT, NOG, OPN3, PALM2AKAP2, PCP4, PDE4B, PECAM1, PIK3C3, PLAC8, PLGLA, PODXL, POU4F1, PRDM7, PRKAR2B, PROM1, PTGDR,
PTPRD, PTPRK, PTPRM, PVRIG, RAB15, RASA4, RASSF10, RHOBTB1, RNF25, RPE, RPEL1, RRM2B, RRP7A, RTN4R, S1PR4, SCFD2, SELL, SEMA6A, SHANK3, SLAIN1, SLC25A10, SLC35E3, SLC8A1-AS1, SMIM24, SORBS2,
SPANXA1, SPANXB1, SPTA1, STARD4, STAT5A, STK26, STK38, TARP, TBC1D4, TEC, TENM4, THUMPD2, TJP1, TLCD5, TLE4, TMEFF1, TMEM11, TMEM263, TNFRSF21, TNFSF4, TRAT1, TRIB1, TRNP1, TSPAN10, UNC5CL,
VWCE, ZC3HAV1L, ZIC2, ZNF37A, ZNF416, ZNF426, ZNF432, ZNF486, ZNF749
